Silenced gene: DCAF16
Species: Homo sapiens
Database: CM4AI KOLF21J CRISPRi Gene Perturbation Atlas, Harmonizome

Up-regulated genes (367):
ABCA12 ABCC10 ACD ACOX3 ACP7 ADAM12 ADCK1 ADCY4 ADGRF3 ADH6 AHRR AHSG AKT2 ALS2CL ANKRD35 ANO9 ANPEP ANXA9 AOC2 AP3M1 APBB1IP APEH APOBEC3G ARHGAP9 ARHGDIB
ARHGDIG ARHGEF11 ARL4D ARSD ASIC1 ATF7IP ATP13A5 AVP AZGP1 BAALC BEST1 BEST2 BKGD BMP8B BSN BTBD6 C16orf89 C1orf146 C1orf74 C2CD4D C3orf49 CA7 CADM1 CAGE1 CALCR
CAPN11 CATSPERD CCDC39 CCDC62 CCKBR CCL27 CCNP CCT6B CD37 CD5 CDH10 CDH18 CDKL2 CDKL4 CELF6 CEP164 CFAP44 CHL1 CHST6 CIMIP5 CLDN19 CLPSL1 CLUL1 CMKLR2 COASY
COL11A2 COL8A1 COX6A2 CPM CPSF7 CR1 CRACR2A CRX CSGALNACT1 CTXND1 CYP26B1 DBX2 DCAF12L1 DEFB131B DEPDC7 DHDH DHRS1 DHRS13 DHTKD1 DIO1 DLK1 DNAJC28 DNAL4 DRC5 DUSP22
DUSP28 DVL3 DYNAP ECE2 ECEL1 EDDM13 EEF2 EFCAB13 EFHB EFR3A EGFL8 EIF2AK2 ELAC2 ELAPOR1 EMILIN3 EMP1 EQTN ERVH48-1 ESCO2 ESR1 ETNPPL ETV7 F2RL2 FAM156A FAXDC2
FGF7 FKBP2 FLRT3 FLT4 FNDC11 FOS FOXL2 FOXN4 FRMD1 FRMD6 FRS3 GAS7 GATA4 GBA1 GBX1 GHR GLIPR1 GLIS1 GLP1R GMEB2 GNLY GPATCH3 GPHRB GPNMB GRIN2C
GRIN3A GSDMA H1-1 HNRNPA1L2 HRH1 HTR6 IGFL4 IGSF9B IL11 IL15RA IL17RE ILDR1 ILKAP INAFM1 INHBE INO80B IRGM IRX3 KCNJ1 KCNJ13 KCTD20 KDM4A KIF1C KLB KLC3
KLK10 KLK14 KPNA6 LAG3 LAMA4 LCAT LGR5 LHX9 LILRA6 LIPJ LIPT2 LMBR1 LRP2 LRRC70 LTBP2 LTC4S LY6G5C LYSMD2 MAP6D1 MCOLN3 MMUT MPZ MPZL3 MS4A12 MST1R
MTMR11 MUC19 MYL3 MYLK3 MYLK4 NDUFB4 NDUFS1 NEURL2 NFE2 NOS2 NPB NPFF NPM2 NPNT NRCAM NRG2 NRG4 NUDT8 NUPR1 OPRD1 OR10AG1 OR11A1 P2RX1 PABPC1L2B PAMR1
PAQR6 PAX2 PCDH12 PCDHGA1 PCDHGA11 PDE4B PDE7B PGBD2 PIGS PIK3C2G PIWIL4 PKHD1L1 PKMYT1 PLGLB1 PLIN5 POLR2M POMC POPDC2 PP2D1 PPP1R15A PRICKLE3 PRSS3 PSG3 PTGDS PTH2
PTK6 PTPRA PTPRM RAB11FIP5 RAB20 RAB9A RAB9B RAD21L1 RASL11B RBM3 RBM5 REN RETREG2 RGL4 RIPK4 RNASE1 RPP14 RSPO3 RUNX3 RUSC2 SCART1 SCN1A SCN2A SCUBE3 SDK2
SDR42E2 SDSL SEC14L6 SELENOP SERPINB4 SERPIND1 SEZ6L SGK2 SGPP2 SIGLEC1 SLC12A1 SLC22A31 SLC25A46 SLC30A10 SLC30A9 SLC47A1 SLC5A10 SLC6A13 SLC7A14 SLC9B1 SLCO1B1 SMLR1 SMPD3 SMPX SMTNL2
SNAPC4 SNRNP27 SPDYE16 SPESP1 SPMIP10 SPRR2F SRRM4 SRRM5 ST8SIA4 STARD5 STK31 STOML1 SV2B SYN2 SYT10 SYT5 TAPBPL TBL2 TCIRG1 TDRD12 TEDC1 TM4SF4 TMEM132E TMEM171 TMEM200B
TNC TNFAIP6 TNFRSF1B TNS1 TNXB TOMM40L TP53TG5 TRIM39 TRIM55 TRIM72 TRPM2 TSHR TTBK2 TTC36 TTLL2 UBE2QL1 UBTF UNC93A UQCRFS1 USP18 VCX VENTX VPS13A VPS13D VPS37D
VSIG10L2 ZBTB4 ZFP57 ZMYND12 ZNF37A ZNF419 ZNF432 ZNF524 ZNF544 ZNF599 ZNF726 ZNF764 ZNF772 ZNF841 ZNF99 ZNFX1 ZNG1F
